MYD88
Homo sapiens, Harmonizome dataset CM4AI KOLF21J CRISPRi Gene Perturbation Atlas

myeloid differentiation primary response 88. This gene encodes a cytosolic adapter protein that plays a central role in the innate and adaptive immune response. This protein functions as an essential signal transducer in the interleukin-1 and Toll-like receptor signaling pathways. These pathways regulate that activation of numerous proinflammatory genes. The encoded protein consists of an N-terminal death domain and a C-terminal Toll-interleukin1 receptor domain. Patients with defects in this gene have an increased susceptibility to pyogenic bacterial infections. Alternate splicing results in multiple transcript variants. [provided by RefSeq, Feb 2010] (NCBI Entrez Gene Database, 4615)

Set type: gene perturbation
Association: gene-gene perturbation associations by differential expression of gene A following perturbation of gene B
Measurement: gene expression by RNA-seq

Increased expression (194):
CLDN2, CTRC, SPINK4, SPINK6, DCAF4L1, PDYN, PCDHB1, SLC35G5, PCDHGB3, ZNF503, CSRP3, MYBPHL, NKX2-2, PCDHA7, PCDHA2, LIPJ, P2RY8, WEE2, TPBGL, SRMS, C8orf48, DAPP1, MBD3L3, SOWAHB, DLL4,
LONRF3, RFX6, MUC22, TBATA, TAS2R13, PTGS1, MLNR, TMEM89, KHDC3L, APOA2, GFAP, SSMEM1, SLC30A2, GPR21, TCAF2, BIRC3, ZNF556, TRNT1, LY6S, TCIM, DERPC, ANGPTL8, H1-6, ALDOB, GBP6,
C3AR1, ROPN1L, CCN4, MINAR2, CCDC187, EPCIP, TBC1D3I, WASL-DT, GNG5B, H3-7, MYMK, LHFPL7, GARIN4, CLDN16, SLC2A5, SLC2A7, PIWIL3, OR2L2, BARHL1, TLR4, TEKTL1, NR1I3, IDO2, DSG1, GSC,
CACNG2, ADIG, ABCC12, IQCF1, SAG, MYEOV, XKR3, OR52E5, DYNAP, PLEK2, VSX2, ITGAM, P2RY13, BCO1, DHH, PRDM9, EGR4, SST, PTPN20, PTPN22, PCDHGA3, ABL1, ECM1, PRSS54, SOWAHA,
POF1B, MUC17, KLHL6, BTNL2, OR9A2, SLCO2B1, HSF4, GJB6, SFTA2, C22orf31, FCER1A, GOLGA8K, GOLGA8R, OR52N5, CFI, KCNA5, KCNA1, PLA2G12B, B4GALNT2, IBSP, SLC38A3, TCAP, ALDH3A1, LY6G6D, CAPSL,
STMND1, RP1, LRRC74A, DBH, KCNK16, MAGEA12, DNAH8, N4BP3, NEUROD4, DEFB123, SLC34A3, TTC36, CDCP2, ADAM29, CYP2C19, FAM81B, POU3F4, SLITRK1, MYO1A, MYL7, RTP4, STAP1, OR5A1, MMP12, NPR3,
AMIGO3, CD34, MMRN1, MXD3, ZSWIM7, SRXN1, HSF2, DCLK3, RP9, CSGALNACT2, PRDM14, DHRS13, CARMIL1, ANKRD6, SLC25A53, SCYL3, STARD3, NEXN, PDE7A, RANBP3, RHOBTB1, TUBB4B, MICAL3, JAK3, ALAD,
DCDC1, DBF4B, ARHGDIA, ATP11B, ZNF830, NPPA, RPIA, C1orf35, SERAC1, USPL1, SLC4A2, RNF212B, PNPLA6, LYN, CSNK1G1, SLC30A7, DNASE1, NFRKB, TMEM41A

Decreased expression (104):
- CLEC19A (C-type lectin domain containing 19A)
- NRSN1 (neurensin 1)
- PCDHA3 (protocadherin alpha 3)
- IL17B (interleukin 17B)
- ICA1L (islet cell autoantigen 1 like)
- ACOT1 (acyl-CoA thioesterase 1)
- POTEF (POTE ankyrin domain family member F)
- ZNF24 (zinc finger protein 24)
- KMO (kynurenine 3-monooxygenase)
- GRM6 (glutamate metabotropic receptor 6)
- FPR2 (formyl peptide receptor 2)
- SLC25A41 (solute carrier family 25 member 41)
- PNMA5 (PNMA family member 5)
- PRKAA1 (protein kinase AMP-activated catalytic subunit alpha 1)
- TRIM15 (tripartite motif containing 15)
- TNFRSF6B (TNF receptor superfamily member 6b)
- DPAGT1 (dolichyl-phosphate N-acetylglucosaminephosphotransferase 1)
- N4BP1 (NEDD4 binding protein 1)
- SYCP2 (synaptonemal complex protein 2)
- ZMYND10 (zinc finger MYND-type containing 10)
- MC1R (melanocortin 1 receptor)
- VGLL4 (vestigial like family member 4)
- ELFN2 (extracellular leucine rich repeat and fibronectin type III domain containing 2)
- MAT1A (methionine adenosyltransferase 1A)
- TMEM178B (transmembrane protein 178B)
- FNDC11 (fibronectin type III domain containing 11)
- ABR (ABR activator of RhoGEF and GTPase)
- TEKT2 (tektin 2)
- TMEM139 (transmembrane protein 139)
- GPR37L1 (G protein-coupled receptor 37 like 1)
- PIERCE2 (piercer of microtubule wall 2)
- OOSP1 (oocyte secreted protein 1)
- C11orf16 (chromosome 11 open reading frame 16)
- PDGFA (platelet derived growth factor subunit A)
- SPAAR (small regulatory polypeptide of amino acid response)
- STRIP1 (striatin interacting protein 1)
- SLC35F1 (solute carrier family 35 member F1)
- UBE2H (ubiquitin conjugating enzyme E2 H)
- GEM (GTP binding protein overexpressed in skeletal muscle)
- ZBTB43 (zinc finger and BTB domain containing 43)
- LRRIQ1 (leucine rich repeats and IQ motif containing 1)
- RP1L1 (RP1 like 1)
- TRAPPC12 (trafficking protein particle complex subunit 12)
- KCNMB1 (potassium calcium-activated channel subfamily M regulatory beta subunit 1)
- NECTIN1 (nectin cell adhesion molecule 1)
- RSPH1 (radial spoke head component 1)
- DYDC1 (DPY30 domain containing 1)
- BRICD5 (BRICHOS domain containing 5)
- DPF3 (double PHD fingers 3)
- ABHD4 (abhydrolase domain containing 4, N-acyl phospholipase B)
- CKAP4 (cytoskeleton associated protein 4)
- RGPD6 (RANBP2 like and GRIP domain containing 6)
- PTPRG (protein tyrosine phosphatase receptor type G)
- ZNF302 (zinc finger protein 302)
- SLC23A2 (solute carrier family 23 member 2)
- GRM3 (glutamate metabotropic receptor 3)
- MCM6 (minichromosome maintenance complex component 6)
- ANKFN1 (ankyrin repeat and fibronectin type III domain containing 1)
- THSD7B (thrombospondin type 1 domain containing 7B)
- CD37 (CD37 molecule)
- CAT (catalase)
- FEZ1 (fasciculation and elongation protein zeta 1)
- SLC16A10 (solute carrier family 16 member 10)
- ARMH3 (armadillo like helical domain containing 3)
- TTLL11 (tubulin tyrosine ligase like 11)
- TVP23A (trans-golgi network vesicle protein 23 homolog A)
- TMF1 (TATA element modulatory factor 1)
- FAM43B (family with sequence similarity 43 member B)
- PIGG (phosphatidylinositol glycan anchor biosynthesis class G (EMM blood group))
- BOLA2B (bolA family member 2B)
- FAM107A (family with sequence similarity 107 member A)
- COL8A1 (collagen type VIII alpha 1 chain)
- NLGN3 (neuroligin 3)
- RUNX3 (RUNX family transcription factor 3)
- CPB2 (carboxypeptidase B2)
- RNF130 (ring finger protein 130)
- ZNF804A (zinc finger protein 804A)
- HECTD4 (HECT domain E3 ubiquitin protein ligase 4)
- PPP1R13L (protein phosphatase 1 regulatory subunit 13 like)
- DMC1 (DNA meiotic recombinase 1)
- IPMK (inositol polyphosphate multikinase)
- CEACAM1 (CEA cell adhesion molecule 1)
- LRMDA (leucine rich melanocyte differentiation associated)
- PBX4 (PBX homeobox 4)
- CMTR2 (cap methyltransferase 2)
- XTBD1 (XRN2 binding domain containing 1)
- SEPTIN8 (septin 8)
- APTX (aprataxin)
- FGD4 (FYVE, RhoGEF and PH domain containing 4)
- RBMX2 (RNA binding motif protein X-linked 2)
- EHBP1 (EH domain binding protein 1)
- GABRB2 (gamma-aminobutyric acid type A receptor subunit beta2)
- TAFA2 (TAFA chemokine like family member 2)
- SPATA21 (spermatogenesis associated 21)
- H4C3 (H4 clustered histone 3)
- LRAT (lecithin retinol acyltransferase)
- ATRAID (all-trans retinoic acid induced differentiation factor)
- SFTPD (surfactant protein D)
- HIC1 (HIC ZBTB transcriptional repressor 1)
- PACRG (parkin coregulated)
- RAMP1 (receptor activity modifying protein 1)
- CMPK2 (cytidine/uridine monophosphate kinase 2)
- PCDHA11 (protocadherin alpha 11)
- GET4 (guided entry of tail-anchored proteins factor 4)
